Organism: Homo sapiens
Source: Enrichr library HDSigDB Human 2021
Set type: gene signatures collected for Huntington's disease research
Resource: https://www.hdinhd.org/

Genes (539):
ARPP21, KRTAP10-12, TMEM175, SLC16A9, MAPK4, RIMS3, EFCAB11, BCL2L15, WDSUB1, RFX3, SAP130, LMBRD1, GALNT9, NEB, CLVS2, CBLN3, PRDM13, CRACR2B, GPRC5C, ID4, CYS1, TLCD4, MRLN, SP100, HDAC9,
NAF1, MYOM2, ZDHHC17, ERBB4, DHH, PKP2, SQSTM1, CCDC88B, KCNJ11, NEDD4, EOMES, TRIQK, MTCL2, CFL2, GPX3, ZDHHC22, DENND11, BDKRB1, KIF5C, FREM2, SAMD3, RSPO3, AVPR2, CFAP97, FARP1,
LRRC37B, TRPM3, SLC17A7, CHGB, CCSER1, TTC39C, SCN2A, MAL2, CPB1, LRRC1, ZCCHC9, SHLD1, CFAP61, SAMHD1, SLC18A3, CABLES1, BICD1, KBTBD7, CYP2R1, ABCA13, SAMD14, CRH, PCLO, GTF2H2C_2, PDE3A,
IFIT1B, KRTAP10-10, PRAG1, RTL9, NAV3, ARHGEF10, GPR151, CPB2, L1CAM, EMX2OS, SNHG8, MBNL3, SLC22A5, ICA1, ORAI2, BARHL1, YEATS2, ZBED3, PTPRO, SLC35B4, SLC2A12, CDH10, POMGNT2, BTN2A1, FRMD6,
EPDR1, MEDAG, SUSD6, AFP, KCTD12, GPR85, DKK2, ADCYAP1, MAP3K13, SNAI2, HSPB3, IL6ST, RNF133, ANKRD6, ZFAND1, DNAJC12, PDE1C, BOC, OTOG, CYP39A1, TLX3, PAQR8, HBS1L, GABRB1, CDH18,
UBTD2, GTF2IRD2, BDH2, SIDT1, ANXA3, KLF10, ALG10B, CLSTN2, KRTAP27-1, NAP1L5, ZDHHC23, SH3PXD2B, KHDC1, SPHKAP, GABRA6, ALAS1, GPR52, SORBS2, WDR91, TMX3, BTN2A2, STMN2, PTX3, STK32A, ATOH7,
SLC6A7, SMIM3, KCNA1, RNF217, MELTF, MICB, CA8, ZFAT, KCNJ6, CTNNA1, HMGCLL1, CHD7, EGFLAM, USP44, KRTAP10-8, PRSS16, RSPO2, LRRTM3, ABLIM1, MCIDAS, DLG1, OR2M2, VSX1, PGM5, RPP40,
IFIT2, LRRC37A3, FGF1, CLN5, APOBEC4, HOGA1, OPRD1, SFMBT2, INSM1, DCLK1, MGP, EYA4, PTER, ADAMTS16, RBM20, KLF7, SLITRK6, BARHL2, SHROOM3, MKRN2OS, CD84, FOXF2, RAD51AP2, KCP, KRTAP10-6,
PROX1, CARMIL1, KRTAP10-9, RNF182, STN1, CAVIN3, GTF2IRD2B, TAF4B, TRPV6, CACNB3, NHSL1, TMC2, STAC, GCNT2, ADAM23, GABRA4, ATXN7L3B, CER1, TMEM150C, DOK6, LPP, LRRC37A, PRND, CCN3, TSPAN9,
KRTAP10-4, GABARAPL1, GPRIN3, ADGRV1, OR1J2, NEURL3, NEBL, DIRAS2, KRTAP10-1, FAM171B, ARSJ, ARHGAP6, CBLB, ELAC1, CCDC7, SLITRK5, PRSS12, DACT1, RBBP8, TRDMT1, COLEC10, MET, FGF5, TRHDE, OR1J4,
MICA, AMER3, CHN2, KLRD1, TCF21, KCND1, POLK, PCDH9, DLEU7, MGST2, NEMP2, HGF, ADRA2A, BTN2A3P, SLC36A1, ZIC1, LRRC37A2, CLDN14, SSPN, IP6K3, SNRNP40, NR4A2, FAT2, NNT, ATOH1,
CTNNA3, TPRKB, DNAJC15, CDADC1, FGD3, RTTN, KHDC1L, IPCEF1, OSBPL10, CNTNAP2, COBL, MAPK1IP1L, TRABD2B, LGI1, ATP2B4, CD226, TRIM17, BMP4, ZP2, REL, KCNN2, CDHR3, RIT2, KRTAP10-3, ANGEL1,
PPP1R9A, GPM6A, AQR, PRUNE2, PRR16, ANKRD22, HEBP2, WIPF1, CAMKK2, MYOC, OR2M5, GALNT3, ABCC12, LIPA, KRTAP11-1, MRC1, ETV1, ZBTB17, MTCL1, EPHA4, VSNL1, CHD8, TRIM55, KIF16B, KRTAP10-2,
PGM3, GLB1L3, SPMIP1, CACNB2, EPSTI1, PHF14, EGR4, CROT, FGFR1, TRIB1, ADAMTS5, OR2M7, CASP12, FZD7, TNFAIP8, SGCZ, MEIS2, STARD5, ALPK2, CHRD, KRTAP29-1, NPSR1, SVEP1, CADPS2, FBXO8,
NAALADL2, ANKRD26, SOCS5, ABCD2, ONECUT2, RBP3, HS3ST1, PKIB, LRRTM2, ORC5, MX1, CHST5, RUNX1T1, ALX4, MX2, TPP2, ZNF804A, DNAH11, CCM2L, TAS2R38, HSPB7, EDIL3, VOPP1, NET1, NELL2,
DBNL, CBLN1, IGFBP5, GALNT5, LRP2, ZNF827, LAMC2, PTPRQ, CCNO, C1QTNF3, RNF152, TENT5A, USF3, GRIK2, MCTP1, LRRC10, USH1C, OR2M3, CACNA2D1, PAWR, LURAP1L, HMGA2, CMTM7, PIGN, VWC2,
TRAM1L1, C1QTNF7, OPRM1, FLRT3, LRRIQ3, ENGASE, SLITRK4, ROBO2, SYT4, PELO, ROBO1, CPA3, RNASEH2B, TFDP2, AGXT2, CFLAR, SLC52A2, RSU1, KRTAP10-11, GTF2H2, GNAI1, ALOX5AP, KLHL33, FSIP2, CRYM,
ADAMTSL1, C1QL3, PAX6, ALG10, CHST6, GINS4, TRIM6, ZNF467, SLC2A13, KCNMB2, TLL1, KCNC1, NRN1, TBC1D8B, STK10, TNKS2, TENT2, TMEM236, MTNR1A, OCLN, RFX7, SMAD4, PDLIM4, CD180, CELF1,
CHST12, FOXN2, LRRC3B, AKAIN1, CHRNA2, IFIT1, CFAP44, BOD1L1, RASSF9, BEST3, STEAP3, BEND7, ARHGEF7, CYB5A, DGKG, CREB5, FBXO25, GRM4, PHLDB1, HDHD2, PHYH, GABARAPL3, GTF2H2C, PYROXD1, SCG2,
HBP1, ZNF704, KRTAP10-5, CRTAC1, FSTL5, CCDC187, LIG4, SOX4, LMNB1, OPRK1, TRMT9B, MECOM, SCHIP1, GTF2F2, SH3PXD2A, FABP7, CDH15, LHFPL6, SYBU, STYXL1, SAMD10, TRAM2, SLC52A1, TMEM163, KCND2,
GRHL2, FBXL3, SLF1, MARCKS, STAT2, SRRM4, COL27A1, ZBTB10, FERMT1, MBNL1, SPTSSB, KLHL8, MAB21L4, GPAT3, PTCHD1, MOCS2, CERS6, ST18, CHODL, SYT1, SEL1L3, SLC4A4, TSPAN33, NUS1, MAB21L1,
KRT18, CNTN1, ELAVL2, MRPL19, FANK1, KCNK9, SLC35D4, DCBLD1, OR52A5, CDK14, ERICH3, PCSK9, METTL8, ALG13

Gene list: Genes Up-Regulated In Human Granule Cells Vs Basket Cells GSE101912
Study: GSE101912
